Organism: Homo sapiens
Source: Harmonizome dataset Carcinogenome Chemical Perturbation Carcinogenicity Signatures
Set type: small molecule perturbation
Association: gene-small molecule perturbation associations by differential expression of gene following small molecule perturbation
Measurement: gene expression by L1000 assay

Increased expression (344):
ABCC5, CXCL2, WIF1, DNAJB2, TNIP1, SLC2A6, PSMD2, RELB, H2BC12, STXBP1, PTPN1, CXCL3, KLHL21, CCND3, EIF3CL, ELAC2, SLC18A2, AKT1, STAP2, KXD1, LRRC59, DRAP1, MYBL2, REXO4, WWC2,
CAVIN1, PLOD3, MYBBP1A, CAB39, KCTD5, PPARG, FGFR4, LSR, MYH9, TICAM1, TMEM40, STK10, TOMM40, MICALL1, DRAM1, TPD52L2, JMJD6, STUB1, SACM1L, PMAIP1, ALAS1, ELOVL1, EIF4G1, ANO10, MVP,
GATAD2A, MMP15, RAB8A, BMP2, DUSP14, FAT1, TMBIM1, CEMIP2, MACO1, DNTTIP2, TLCD3A, CCDC86, WWC1, PWP2, COMP, MOK, GALP, DDA1, CLPTM1, ADRM1, CDCP1, PIEZO1, RAB35, GAS6, EIF2B5,
SLC37A1, PPP6R1, ACTN4, SPHK1, HRAS, YARS1, PSMC5, KIFC3, UBE3C, TGFA, CYB5R3, DCTN1, PMM2, NOSIP, CDC25A, HBEGF, NCLN, CWH43, OXSR1, INTS9, STX4, SLC52A2, PRDM4, UBQLN2, AGPAT4,
SLC31A2, HYOU1, FOSL1, TP53BP2, RAB3B, CLTB, ARHGEF5, AK8, NSDHL, H2AC19, THAP4, AMMECR1, PSMD1, KLC3, MARK4, KRT34, C2CD2, SH3GL1, NRG1, SIL1, GARS1, DNAJC11, PWWP3A, PDXDC1, CTSE,
WNT5B, PEX14, RNF126, NCF1, ZC4H2, CTSZ, PYDC1, LRP10, PALM2AKAP2, SMG9, KLHL18, H1-2, ATP13A1, LRFN3, ZDHHC3, TOR1B, BRMS1L, SCRN1, LARS2, FKBP8, IL15RA, MTMR14, EPN2, SH2B3, DOCK4,
CPSF4, PDXK, COL9A2, RFTN1, CLIP2, SQOR, GNA11, SNAPC4, VGLL4, H2BC9, VAT1, ARPC2, TMEM94, PLEK2, POLR1G, CDC42EP1, MAP7D1, AMOTL2, BAG3, PPP1R15A, TPST2, CPTP, SOWAHC, DUSP4, LAMC2,
CENPT, AARSD1, DHX38, AVEN, BYSL, B4GALT2, PLEKHM2, DMAC2, DDX19A, SIPA1L3, HDLBP, RTN2, CSRP1, GDI1, CLN6, TNFRSF17, ADAP2, SH2D4A, DHX30, SMTN, RPAP1, ABR, LARP1, IL1B, RNF19B,
SERPINB7, DERL1, TBXT, IFNGR2, H2BC4, IER3, NANS, MAPKAP1, PNPLA6, ZBTB24, NFKBIB, FST, NOL9, RIPOR1, DAPK3, TRIM36, CUL1, PAQR4, CDR2L, ZFAND3, SRSF4, IRAK1, MSTO1, BUB1B, PTPN21,
TBC1D2, MYL9, SQLE, DVL1, IPPK, USB1, SMARCA4, GCC1, BCAP31, PLA2G1B, MNX1, EHD1, TSNAXIP1, CORO1A, ARSJ, WDR77, CUZD1, RTN4, AATF, FICD, PTCD1, ZNF668, ANKRD44, KIF13B, TLK2,
CTDP1, PYCR1, SIRPA, CRELD2, TNFRSF12A, TSLIG3A, RUBCN, P4HB, EHD4, FAF2, LRRK1, MYO19, CCDC85C, NTAN1, TIMCC, MRM3, SQSTM1, LHX3, SLC12A4, SPOUT1, SLC28A2, EPHA2, CENPE, MTOR, RANGAP1,
EMC3, PPP1R13L, DDX52, PITPNA, ETV5, NOP16, SLC9A1, DDX19B, PSTPIP2, SDC3, CREB3L1, IRGQ, DENND1A, DNMT1, HMOX2, PLA2G15, IRF2BP1, PKP1, SLC26A1, TERF2IP, PLP2, ATAD3A, WSB2, ARPC5L, NCF2,
POMT2, CDIP1, IRS1, GNAI2, IFT54, CTSL, CLDN17, CERS6, XPO4, MGAT4B, GPN2, CHIA, CELA3B, RMDN3, CUX2, NECTIN2, ACTR3, ELAPOR1, CLASRP, COL17A1, CHAF1A, ZNF787, SLC4A2, EMP3, RNPEPL1,
DENND2D, CIZ1, SAE1, CGB8, PLA2G7, AGER, PTGS2, NSD1, RBM6, PLCB3, DLGAP4, LRRC31, ZNRF4, PSG6, DHCR24, NOMO3, LUZP1, ATP6V0A1, WASHC5

Decreased expression (421):
UBE2C, HOXA5, DDIT4, CDK1, TOP2A, CDC25B, MSMO1, ATP1B1, CD58, ALDOC, DCK, NUSAP1, RPA3, TSPAN6, MAD2L1, CRTAP, TOPBP1, COG2, KHDC4, PSME1, EXOC1, CDK4, TXNDC9, HAT1, PPP2R3C,
DNAJB1, ADH5, CDKN1B, LYRM1, TIMM9, PGM1, TOMM70, OXA1L, EAPP, GTPBP8, FIS1, SLC9B2, WDR5B, SESN1, B4GAT1, TMED10, RNMT, CRIPT, PRCP, P4HA2, ITGAE, LDHD, MRPS16, DDX50, VPS26A,
ANKRA2, GGH, HADH, MTHFD2, KIF11, GTF2A2, HOXA4, LSM2, ZMIZ1, TP53, NFIL3, DNM1, SKP1, LAMTOR3, TTC33, NLRP4, CGRRF1, KDM3A, HIKESHI, PIK3C2B, HILPDA, SKAP2, HOXA10, SLC16A4, NUDT6,
TM2D3, OSGEPL1, PSMA6, MPC2, BBS10, TSC22D3, CBX3, MDH1, THYN1, BCL10, PPIC, POT1, MNAT1, PIGF, TCEAL1, CREG1, MELK, COMMD10, CRYL1, GOLT1B, NIT2, DUSP11, BOLA1, EZH2, LOC102724023,
PRUNE1, NISCH, PPA2, CIRBP, BZW2, MARCHF5, PCNA, POLR2G, PEX2, AKR7A2, PRKCD, NNT, GNPDA1, SNRPG, MED28, BCKDHB, MAT2B, UBR7, FBXO34, C2CD5, CCDC90B, SNRPE, LYSET, GLCE, POLG2,
HMG20B, TMEM14A, VMP1, SLC30A9, PSMG2, KANSL1, THTPA, PSMA3, ADNP, ZNF83, COQ6, ZNF322, NXT2, MPV17, SUOX, BRIX1, CLNS1A, HLTF, ZNF184, CLPX, PRELID3B, FOXJ3, MBIP, DNAJC24, PCNP,
POLR2M, HMGB2, PEX11B, UBL5, COPS4, NELFE, ADI1, IDH1, ACTR6, YEATS4, BBS1, PSIP1, METTL18, SS18L2, RSBN1, HMGN4, CRYZ, HDAC2, DEK, SRP54, APOBEC3C, POLR2K, BHLHE40, LACTB2, SLC37A4,
TSPAN31, UBA3, DLGAP5, HOXA1, NDUFB6, TRIM6-TRIM34, BBS4, SDHAF3, NCAPD2, CCNG2, TMEM267, TMEM126B, PHGDH, MKLN1, MRPL17, RBM39, SDHD, EML4, MRPS14, SNRPD3, ARID4A, LHX6, BACE2, LIPT1, CASC3,
DET1, THAP12, COXFA4, CETN3, ATRAID, IFT52, COX5B, RBM4B, EED, BNIP3L, NDUFA1, FOXO3, NCK1, STXBP3, LOC128125814, GCC2, RACGAP1, DPY19L4, TMEM50B, LCP2, UNC50, FGGY, CKS1B, PCIF1, PRKAG1,
RNF5, RAD51AP1, VAV3, LYRM9, NIPSNAP2, ACTR10, CDKN3, ALG6, TARBP1, PATZ1, DPM1, POLR2B, ZBED5, FBXO5, SNX2, LBHD1, PIGN, MED23, TMEM38B, FZD4, ZSCAN16, PSMG1, ZBED8, PLP1, KLHDC2,
PLGRKT, GOLGA7, IFT46, ARID4B, DCUN1D4, PRR15L, CBR3, CTR9, AHR, UBE2D1, SLC38A6, KCNE4, TFAM, PTCD3, PRDX3, RPP30, CRNKL1, YAF2, CCNA2, MOAP1, CDK7, ANK3, TMEM168, TIA1, SYNE2,
P4HA1, TSKU, ORAI3, SLC25A40, METTL4, ACTA2, HSPA1A, ACP6, RAB5IF, MEIS1, ZNHIT3, MCM9, PSMB8, PBK, TPX2, APPL1, NEIL3, GMCL1, SPG21, RASGRP1, FBXL4, MRFAP1L1, FBXO3, CST3, EIF4A2,
TMEM106B, ACYP1, RBL1, MIS12, UFL1, BAHCC1, CCNF, ZDHHC6, COA1, KANSL2, RARA, DCLRE1C, FKBP3, ASXL1, RALGAPB, CUTC, RPS25, RPL39L, PNRC1, NSUN3, F2R, ING1, PDE1A, GRID1, OTUD3,
MGST2, TM2D1, SYNGR3, PDCD6, CGREF1, NIPSNAP1, ITK, TIPRL, PAAF1, CPNE3, ANP32E, GINS1, LSM8, FRG1, DOCK1, RCOR3, NEMF, NUP54, SDHC, GCA, PDHB, CUL4B, HMMR, TSNAX, HNRNPDL,
GSTA4, PIMREG, MRPL19, ITGB3BP, NECAB3, STMN1, STAT1, FASTKD3, GLUL, CRADD, TMEM14B, PON2, SKIC8, CNOT8, ABHD10, ZNF260, USP19, CELSR3, NUP133, AUH, PIGC, SNX4, RNASE4, ATXN1, CD302,
CCDC6, NLRP2B, BBOX1, MRPL48, LXN, MPHOSPH9, SH2D1A, XPO1, LAMTOR5, POLI, MYC, JMJD1C, ZNF143, HSPBAP1, MPPE1, TMEM176A, BCL11B, CARD8, TAX1BP1, SLC35A1, KIF4A, GMPR2, CCNB2, SYPL1, SP3,
DDTL, ZWINT, HAUS4, CCNB1IP1, POLE2, DERA, CFI, PPFIA4, TP53RK, ELOVL2, NAMPT, ZNF226, PSME2, LGSN, PTTG1, HSD17B7, ACOT8, FAM111A, HADHB, GEMIN2, IGF2

Gene list: CRCGN015_MCF10A.WT.HP_24H:J24
2,2',5,5'-tetrachlorobenzidine 11.22 um perturbation at 24 h in MCF10A.WT.HP (Carcinogenome)
